# CPD002 MCF7 6H-digoxin-10.0

Organism: Homo sapiens
Source: Enrichr library LINCS L1000 Chem Pert
Set type: genes differentially expressed after treatment with a drug or compound
Resource: https://clue.io/

Up-regulated or higher (72):
- ABCD3 (ATP binding cassette subfamily D member 3)
- ACAP1 (ArfGAP with coiled-coil, ankyrin repeat and PH domains 1)
- ADAMTS7 (ADAM metallopeptidase with thrombospondin type 1 motif 7)
- ADCK2 (aarF domain containing kinase 2)
- ADCY9 (adenylate cyclase 9)
- ADRA1A (adrenoceptor alpha 1A)
- AKR1B1 (aldo-keto reductase family 1 member B)
- AMDHD2 (amidohydrolase domain containing 2)
- AMZ2 (archaelysin family metallopeptidase 2)
- AP2S1 (adaptor related protein complex 2 subunit sigma 1)
- APEH (acylaminoacyl-peptide hydrolase)
- ARHGAP28 (Rho GTPase activating protein 28)
- ASIC2 (acid sensing ion channel subunit 2)
- ATP1A1 (ATPase Na+/K+ transporting subunit alpha 1)
- ATP2B1 (ATPase plasma membrane Ca2+ transporting 1)
- ATP6V1E1 (ATPase H+ transporting V1 subunit E1)
- ATXN10 (ataxin 10)
- BECN1 (beclin 1)
- CACNA1I (calcium voltage-gated channel subunit alpha1 I)
- CALU (calumenin)
- CALY (calcyon neuron specific vesicular protein)
- CAPN10 (calpain 10)
- CARMIL1 (capping protein regulator and myosin 1 linker 1)
- CCL19 (C-C motif chemokine ligand 19)
- CDH17 (cadherin 17)
- CDH4 (cadherin 4)
- CDT1 (chromatin licensing and DNA replication factor 1)
- CEP76 (centrosomal protein 76)
- COPS7B (COP9 signalosome subunit 7B)
- COPS8 (COP9 signalosome subunit 8)
- COX7C (cytochrome c oxidase subunit 7C)
- CTBS (chitobiase)
- DKFZP434A062 (uncharacterized LOC26102)
- DNAI2 (dynein axonemal intermediate chain 2)
- DOCK6 (dedicator of cytokinesis 6)
- DTNA (dystrobrevin alpha)
- DYNC1LI2 (dynein cytoplasmic 1 light intermediate chain 2)
- ERBIN (erbb2 interacting protein)
- ERLIN1 (ER lipid raft associated 1)
- GPR137 (G protein-coupled receptor 137)
- HAVCR1 (hepatitis A virus cellular receptor 1)
- HIC2 (HIC ZBTB transcriptional repressor 2)
- IL16 (interleukin 16)
- IQGAP1 (IQ motif containing GTPase activating protein 1)
- LAMB4 (laminin subunit beta 4)
- LARP1 (La ribonucleoprotein 1, translational regulator)
- LONP2 (lon peptidase 2, peroxisomal)
- MYO1F (myosin IF)
- NAP1L1 (nucleosome assembly protein 1 like 1)
- NOS2 (nitric oxide synthase 2)
- NOTCH1 (notch receptor 1)
- NOTCH2 (notch receptor 2)
- NOX4 (NADPH oxidase 4)
- NPAS2 (neuronal PAS domain protein 2)
- NPM1 (nucleophosmin 1)
- NPM3 (nucleophosmin/nucleoplasmin 3)
- NPR2 (natriuretic peptide receptor 2)
- NRP1 (neuropilin 1)
- OPRM1 (opioid receptor mu 1)
- PATJ (PATJ crumbs cell polarity complex component)
- POU3F2 (POU class 3 homeobox 2)
- PPP2R5D (protein phosphatase 2 regulatory subunit B'delta)
- PRL (prolactin)
- PROM1 (prominin 1)
- PTGES (prostaglandin E synthase)
- RENBP (renin binding protein)
- RFNG (RFNG O-fucosylpeptide 3-beta-N-acetylglucosaminyltransferase)
- SLC26A1 (solute carrier family 26 member 1)
- SPDL1 (spindle apparatus coiled-coil protein 1)
- TMEM106C (transmembrane protein 106C)
- TMEM156 (transmembrane protein 156)
- TMT1A (thiol methyltransferase 1A)

Down-regulated or lower (44):
ARL3, ARPP19, ARTN, ATP6V0C, BSPRY, CAPN6, CDK1, CENPC, CHIC2, COL19A1, DBI, DICER1, EML3, ERG, ETAA1, G6PC3, GABRP, GNAO1, HSPH1, ICAM3, IGHM, IPO13, KIF17, LDHC, LYRM1,
MAB21L2, MELK, MKKS, MPC2, NET1, NT5DC2, PAK4, PAK6, PCM1, PIK3R3, TTC23, ZNF586, ZNF79, ZNHIT2, ZNHIT6, ZSCAN12, ZSCAN16, ZYX, ZZEF1
